Gene set: BRD-K29908513
Species: Homo sapiens
Database: Harmonizome dataset LINCS L1000 CMAP Chemical Perturbation Consensus Signatures
Set type: small molecule perturbation
Association: gene-small molecule associations by differential expression of gene following small molecule perturbation
Measurement: gene expression by L1000 assay

Increased expression (31):
- NMU (neuromedin U)
- FCHO1 (FCH and mu domain containing endocytic adaptor 1)
- NCK2 (NCK adaptor protein 2)
- RBM47 (RNA binding motif protein 47)
- ADGRF1 (adhesion G protein-coupled receptor F1)
- GRSF1 (G-rich RNA sequence binding factor 1)
- ADIRF (adipogenesis regulatory factor)
- CYCS (cytochrome c, somatic)
- SPINT2 (serine peptidase inhibitor, Kunitz type 2)
- RUNX1 (RUNX family transcription factor 1)
- SLC48A1 (solute carrier family 48 member 1)
- VAMP8 (vesicle associated membrane protein 8)
- CGREF1 (cell growth regulator with EF-hand domain 1)
- PTGER4 (prostaglandin E receptor 4)
- RAB27B (RAB27B, member RAS oncogene family)
- LIMCH1 (LIM and calponin homology domains 1)
- TRAPPC12 (trafficking protein particle complex subunit 12)
- CRNN (cornulin)
- TBXAS1 (thromboxane A synthase 1)
- SPTLC1 (serine palmitoyltransferase long chain base subunit 1)
- KIF1A (kinesin family member 1A)
- SLC9A2 (solute carrier family 9 member A2)
- CLINT1 (clathrin interactor 1)
- ZNF7 (zinc finger protein 7)
- WWC1 (WW and C2 domain containing 1)
- SOX1 (SRY-box transcription factor 1)
- PRKCH (protein kinase C eta)
- ZKSCAN4 (zinc finger with KRAB and SCAN domains 4)
- CRISP3 (cysteine rich secretory protein 3)
- SNHG32 (small nucleolar RNA host gene 32)
- PPFIA2 (PPFI scaffold protein A2)

Decreased expression (58):
- SRC (SRC proto-oncogene, non-receptor tyrosine kinase)
- COL4A6 (collagen type IV alpha 6 chain)
- CETN1 (centrin 1)
- DFFA (DNA fragmentation factor subunit alpha)
- ERCC4 (ERCC excision repair 4, endonuclease catalytic subunit)
- OR2S2 (olfactory receptor family 2 subfamily S member 2)
- COL4A5 (collagen type IV alpha 5 chain)
- PSORS1C2 (psoriasis susceptibility 1 candidate 2)
- MS4A1 (membrane spanning 4-domains A1)
- FSTL4 (follistatin like 4)
- AXIN1 (axin 1)
- IDE (insulin degrading enzyme)
- GATA3 (GATA binding protein 3)
- SLC5A7 (solute carrier family 5 member 7)
- RGS6 (regulator of G protein signaling 6)
- TPBG (trophoblast glycoprotein)
- KPLCE (KPRP N-terminal and LCE C-terminal like protein)
- VPREB3 (V-set pre-B cell surrogate light chain 3)
- MS4A5 (membrane spanning 4-domains A5)
- MAP3K19 (mitogen-activated protein kinase kinase kinase 19)
- PAX5 (paired box 5)
- CUEDC1 (CUE domain containing 1)
- TFF3 (trefoil factor 3)
- TAFAZZIN (tafazzin, phospholipid-lysophospholipid transacylase)
- SEMA4F (ssemaphorin 4F)
- DYNC2H1 (dynein cytoplasmic 2 heavy chain 1)
- RGS20 (regulator of G protein signaling 20)
- RPL13P5 (ribosomal protein L13 pseudogene 5)
- DNAJA4 (DnaJ heat shock protein family (Hsp40) member A4)
- OR12D3 (olfactory receptor family 12 subfamily D member 3)
- IFNA17 (interferon alpha 17)
- ENTREP3 (endosomal transmembrane epsin interactor 3)
- REV3L (REV3 like, DNA directed polymerase zeta catalytic subunit)
- PSG2 (pregnancy specific beta-1-glycoprotein 2)
- ANKRD26 (ankyrin repeat domain 26)
- LINC00574 (long independently transcribed non-coding RNA 574)
- CXCR1 (C-X-C motif chemokine receptor 1)
- NPR2 (natriuretic peptide receptor 2)
- LCE2B (late cornified envelope 2B)
- KCNMB1 (potassium calcium-activated channel subfamily M regulatory beta subunit 1)
- ASIC1 (acid sensing ion channel subunit 1)
- CNR2 (cannabinoid receptor 2)
- CA14 (carbonic anhydrase 14)
- LUZP4 (leucine zipper protein 4)
- GPR52 (G protein-coupled receptor 52)
- ATXN8OS (ATXN8 opposite strand lncRNA)
- STRADA (STE20 related adaptor alpha)
- CCDC9 (coiled-coil domain containing 9)
- ARHGEF11 (Rho guanine nucleotide exchange factor 11)
- OR10H3 (olfactory receptor family 10 subfamily H member 3)
- BTRC (beta-transducin repeat containing E3 ubiquitin protein ligase)
- ZNF710 (zinc finger protein 710)
- ETS1 (ETS proto-oncogene 1, transcription factor)
- PLSCR3 (phospholipid scramblase 3)
- CXXC4 (CXXC finger protein 4)
- CHD1L (chromodomain helicase DNA binding protein 1 like)
- ZNF516 (zinc finger protein 516)
- TRHR (thyrotropin releasing hormone receptor)
